Organism: Homo sapiens
Source: Enrichr library HDSigDB Human 2021
Set type: gene signatures collected for Huntington's disease research
Resource: https://www.hdinhd.org/

Genes (56):
ADCY3 ADPRM AOC3 ATP5PB ATXN2 BCL2L13 CACNA2D2 CADM3 CBLN4 CLDND1 DENND4C DLST DNAAF9 DNAJC11 DNAJC6 EIF2AK4 EMC7 ERP29 FBXO21 FBXO4 FSD1 GOLT1B HNRNPC HNRNPCL1 HNRNPCL2
HNRNPCL4 HS2ST1 KPNA3 MCFD2 MICU1 MPDU1 MRM2 MVB12A NDUFB7 OTUB2 PCYOX1 POLRMT PRKCSH RANBP1 RMDN1 RPN1 SELENOI SH3KBP1 SLC25A19 SLC25A42 SLC32A1 SLC9A7 SYNPR TIMM22 TMEM67
TPD52L1 TRMT11 TULP3 UBE2B VRK1 YME1L1

Gene list: Striatum Protein Module pM23 (Darkturquoise) PMID26900923
Study: PMID:26900923
